Organism: Rattus norvegicus
Source: Enrichr library DrugMatrix
Set type: genes differentially expressed in rat or human cells and tissues after a compound
Resource: https://ntp.niehs.nih.gov/drugmatrix/

Up-regulated or higher (306):
Ccni, Ugp2, Mmp15, Ptgr2, Arhgef3, Mrps35, Bud31, Calm3, Rps10, Pgp, Sptbn1, Larp4b, Rgs5, Utp3, Ldb3, Mypn, Park7, Coq10a, Clpx, Kdelr1, Carhsp1, Inha, Tmem65, Hcfc1r1, Plaat3,
Epha8, Adamtsl4, Luc7l2, Bhlhe41, Ip6k1, Acadl, Marchf6, Cipc, Fam120a, Neurl2, Mdh1, Eef1b2, Akap17a, Mrps12, Psma6, Msl2, Ldha, Tmem147, Amfr, Myh9, Slc25a30, Dock9, Smtn, Pdk2, Arhgef12,
Msrb1, Tfrc, Smarca4, Itgb1bp2, Sypl1, Cul3, Mrpl11, Smap2, Tcf4, Nit2, Hadhb, Pde4dip, LOC100910973, Cpt1b, Fhl1, Ankmy2, Urod, Psmd12, Mrps9, Pfkm, Rbm3, Atp5mc1, Eif5b-ps1, Xirp1, Spop,
Kmt5a, Araf, Atp5pb, Pnpla2, Hibadh, Efr3a, Plec, Cept1, Ube2l6, Mrpl30, Ephx2, Rnf10, Snx33, Tns1, Tnni3, Ehd4, Mybpc3, Rreb1, Psme4, Zfp330, Usp18, Fam89b, Pyroxd2, Acadm, Aldh6a1,
Suclg1, Pcca, Mrpl28, Ccdc141, Nme1, Mylk3, Rsad2, Ppp3ca, Ddx6, Jade1, Rock2, Dhrs11, Hbs1l, Anapc11, Hrc, Ltbp4, Pmpca, Ngdn, Cox7b, Alas2, Acads, Ndufb8, Cox10, Samm50, Ucp2,
Mavs, Rps3a, Usp14, Tmem41a, Derl1, Egln1, Clic2, Ccnd2, Ramp2, Crat, Tle5, Arhgap21, Klf9, Plpp3, Trex1, Doc2g, Prickle1, Serf2, Btbd1, Lynx1, Mrps16, Cox6a2, Use1, C1qbp, Selenbp1,
Hadh, Mpp1, Ndufa3, Ckm, Cdv3l1, Macrod1, Dcxr, Cd74, Poglut3, Plpp7, Tgfbr2, Ybx1, Fcgrt, Ldhal1, Cox8b, Idh3g, Cyb5b, Ipo13, Mpnd, Hspb6, Etfb, Cisd1, Smpd1, Bag3, Herpud1,
Mrpl45, Guk1, Dnpep, Mrfap1, Usp2, Hhatl, Trak1, Tie1, Mfn1, Atp5f1a, Ndufv2, Nme2, Pik3ip1, Rbpms2, Atp1b1, Gbe1, Gnpat, Obscn, Map1a, Zfp36l2, Dhrs7c, Klc1, Jam2, Sertad2, Ndufb5,
Bnip3l, Hip1, Cdh13, Rbbp6, Selenow, Slc48a1, Ptpn11, Tmcc2, Brox, Oas1k, Ciapin1, Cxxc5, Dsp, Stat2, Atp6v0b, Sod1, Dram2, Pitpnb, Mrpl43, Gnb3, Psme1, Fyttd1, Napa, Dennd2b, Mrpl42,
Afg3l2, Ndufb10, Ivd, Sdhb, Trak2, Mrps23, Acaa2, Igfbp6, Ppa1, Tmem14c, Ndufb7, Ttn, Gpcpd1, Gspt1, Apoo, Bckdk, Vdac2, Pdlim3, Echs1, Pacc1, Rere, Irf7, Trip10, Bckdhb, Prph,
Oxr1, Mlycd, Ccnt2, Prdx2, Rps20, Atp2b1, Bag6, Ndufaf8, Slc20a2, Txlnb, Gstp1, Tcea3, Inpp5a, Mrpl16, Fam76a, Ptgds, Lamb1, Alpk3, Ccng1, Retsat, Agrn, Ctnnal1, Phospho1, Bpnt1, Cpne3,
Glul, LOC100125365, Ube2b, Prkar1a, Mrpl27, Dlc1, Ldhb, Tmem38a, Acss2, Slc35f5, Ankrd9, Ndufs7, Rhot1, Cyp51, Tmem50b, Tspan3, Phldb1, Nploc4, Echdc2, Son, C20h6orf136, Trim5, Galnt2, Stk38, Hectd1,
Fth1, Coa5, Rmnd5a, Cs, Tatdn2, Otud4

Down-regulated or lower (294):
Abhd8, Abi1, Acsl1, Acta1, Actn2, Adam15, Adora3, Adprhl1, Ak3, Akap4, Akr1a1, Alas1, Aldh3a2, Anxa1, Anxa5, Aoc3, Apoe, Arf4, Arf5, Asic3, Atp5mc3, Atp5mf, Atp5po, Baat, Baiap2,
Banf1, Bgn, Bmal1, Bpgm, Bri3, Bsg, Btf3, Btg2, Cavin1, Cavin2, Cavin3, Ccn2, Ccn3, Cd36, Cd48, Cdc42, Cdkn1a, Cebpd, Cenatac, Churc1, Cidea, Clns1a, Cltc, Clu, Cmbl,
Cmc1, Col4a1, Col4a5, Col5a1, Col5a3, Col6a1, Col6a3, Commd9, Copb2, Cops2, Cops9, Cox5a, Cryab, Crym, Csrp1, Cuta, Cycs, Dapk1, Dennd5a, Depp1, Dhdds, Dlat, Dot1l, Dstn, Dus1l,
Dusp3, Dusp7, Dynll1, Ece1, Eef1g, Efnb3, Eif4a1, Eif5, Eln, Elp2, Enc1, Etnk1, Ezr, Faap24, Fam111a, Fbln5, Fem1b, Fgl2, Fhl2, Fkbp1a, Flna, G0s2, Gabarap, Gadd45a, Gask1b,
Gclm, Gdi2, Ghdc, Git1, Gja1, Glod5, Gnb1, Gpc1, Grpel1, Gsta2, Hacd1, Hand1, Hmga2, Hnrnpa1, Hprt1, Hspa5, Hspa8, Htra3, Ibsp, Id1, Id3, Idh3a, Igfbp3, Igfbp5, Inhbe,
Irak1, Itgb1, Itm2c, Jun, Kank1, Katnbl1, Pnp, Lage3, Lamp1, Lgals3, Lmcd1, Lmod2, LOC690109, Loxl1, Mag, Map2k5, Map4k3, Mapk6, Mast4, Mcrip2, Mdh2, Mfap5, Mfge8, Mgp, Mlip,
Mmp2, Mpc1, Mrpl17, Mrpl18, Mrps5, Mtus1, Mxd4, Myh11, Myl3, Naxe, Ndufa10l1, Ndufa5, Ndufb11, Nipsnap1, Nlgn2, Nnt, Npm1, Nptxr, Nrep, Ostf1, Pabir1, Papola, Papolb, Paqr6, Pdcd6ip,
Pdk4, Pdlim1, Pecr, Pef1, Penk, Perp, Pgam1, Pgap6, Phb2, Pklr, Pla2g5, Plat, Plekhb2, Plekhf1, Pln, Pmp22, Pnrc2, Postn, Ppfibp1, Ppp1r18, Ppp1r3c, Prdx1, Prpsap2, Prr14, Psma1,
Psma2, Psma5, Psmc2, Ptgis, Qki, Rab11b, Rad23b, Rangrf, Rbpms, Rfc1, RGD1561181, Rhoc, Rnase4, Rnf128, Rpl10, Rpl12, Rpl23, Rpl39, Rps11, Rps15, Rps17, Rps19, Rps8, Rpsa, Rrad,
Rraga, Rsl1d1, RT1-Da, Rtl8a, S100a16, Sccpdh, Sdcbp, Sec11a, Selenof, Selenop, Serbp1, Serpini2, Shmt2, Sike1, Slc25a4, Slc38a2, Slc4a1ap, Sln, Slu7, Smad4, Smad5, Smim3, Snrpb, Snw1, Snx3,
Sod2, Sorbs1, Sox18, Sparc, Sparcl1, Srsf5, Ssr2, Sub1, Swi5, Tacr1, Tagln, Tagln2, Taldo1, Tceal9, Tcp1, Tgm2, Tgoln2, Timm10, Timm23, Timm8a1, Tln2, Tmed10, Tmem50a, Tnfrsf12a, Tpm4,
Tppp3, Tsc22d1, Tsc22d4, Tubb4b, Tubb5, Txnip, Uqcrc2, Uqcrh, Uso1, Vdac3, Vegfa, Vim, Vps51, Wls, Wsb2, Ybx3, Ywhah, Zeb1, Zfp36l1

Set: Risperidone-22 mg/kg in CMC-Rat-Heart-1d
